Gene list: FNIP1
Species: Homo sapiens
Database: Harmonizome dataset LINCS L1000 CMAP CRISPR Knockout Consensus Signatures
Description: folliculin interacting protein 1.  (NCBI Entrez Gene Database, 96459)
Link: https://ncbi.nlm.nih.gov/gene/96459
Set type: gene perturbation
Association: gene-gene associations by differential expression of gene A following perturbation of gene B
Measurement: gene expression by L1000 assay

Increased expression (250):
PCNA, RPS4Y1, BLTP2, MGP, TSPAN8, CYP4B1, MT1E, SLC25A6, MSLN, LGALS4, OXA1L, MVP, BAG3, EFNA1, ADIRF, MCAM, KCTD12, CFTR, BMP2, PLAAT3, ARMCX2, BHLHE41, GPNMB, ACTA2, RFTN1,
DHDDS, FOLR1, C14orf132, SLC18A1, CYP1A1, MAB21L2, NEFH, KDM5D, PYGB, EIF1AY, RPS6KA2, DEPP1, CD55, MYH11, SH3TC1, IL17RB, ARMCX1, MGLL, L1CAM, SLC43A3, SFTPC, PCK1, VDAC1, IFT57, IFI27,
HS3ST2, PAPSS2, GAS6, COMP, SCGB1A1, DYRK3, SFTPD, AOC1, NKX2-1, MT1M, ACAA2, SLC6A14, TFCP2L1, CYB5R2, TSPAN1, MARCO, SFTPA2, EPS8, ITIH5, NEK3, ADGRF5, GMDS, SFTPB, BGN, EPRS1,
HPRT1, AKAP12, MTUS1, MB, TOX, FZD5, MUC4, STX3, XPNPEP1, ATP1A1, DDR2, ACKR3, ARPC1B, CYBA, HSD11B2, LGALS3, ARHGEF7, MISP, FBXO21, MUC2, ALDH1A1, PUF60, WFDC2, CTSE, SYNPO,
SULT1C2, HBEGF, FAR2, RBPMS, DRAM1, SLC4A4, FABP5, NEFM, CA4, CAPG, PLIN2, CDH17, WIPI2, PROM1, TM4SF1, FGFR1, CAV2, PLA1A, PSMD11, CRYBG1, PRELP, ABCA3, ESD, NEDD4L, LEFTY1,
AK1, BFAR, DMBT1, SLC20A1, DDX3Y, ANXA4, SPR, DPP4, LCMT1, SWAP70, HOXD1, BCAR3, AMZ2, FKBP5, CDHR1, TLK2, MET, MFAP2, ZMAT3, BMP6, ASRGL1, TCIM, RARRES2, ATP9A, MECOM,
FAM50A, CLIC5, PPM1D, FAM222B, CLDN5, GALNT6, TMC5, MKI67, TMBIM1, TUBB3, EEF1D, WIPI1, ATP8B1, TMEM243, HTATIP2, RRAD, RAB11FIP1, IVNS1ABP, SMAD2, SLC34A2, IGF2BP2, ATP1B3, TBC1D16, PRSS21, AKR1C2,
NR4A2, WDR13, SORBS3, SLC6A15, SLC25A5, RXYLT1, CARD10, NASP, AKR1C1, SMCO4, MZT2A, AKAP8L, ERGIC3, COX7A1, AQP1, LAMP3, GPI, RAB21, HDLBP, GSN, CEP112, FKBP1B, CAB39, MUC13, ME3,
SLC35A3, MCM2, GPR137B, ABCG1, RRAGC, CDV3, PPFIBP2, ETFB, TP53I3, EPS8L3, CD1B, USP6NL, PDE1A, RRM1, PRPF6, AVPI1, FUCA1, AHCYL2, NPIPB3, GSPT2, ARHGDIB, TNIP1, PES1, ST18, DDX42,
FOXD1, ODC1, GNPTAB, ARHGAP29, FOXO1, VWF, KLF6, GORASP2, TYMS, CD1E, C7, PDZD2, CDH13, TMPRSS2, RGS1, NUAK1, EIF3L, PCGF2, EDF1, HELLS, CR2, LPCAT1, CDKN1A, WSB1, GNA13

Decreased expression (248):
S100A8, S100A9, S100A7, KRT13, COL4A5, XIC, KRT5, DIPK1A, BCHE, CSTA, HPGD, S100A2, IL7R, ID4, SORD, HMGCS1, TSPAN13, SCGB2A2, SUB1, CNN3, MAGEA3, KLF2, GJA1, PRKAR2B, TMEM158,
FCN1, MMP7, GATM, STK10, ALCAM, CX3CR1, KRT6A, APOBEC3B, KRT23, PIP, CLCA2, PURA, F12, TMEM14A, PLCB1, GZMK, COL5A2, ANXA6, AQP3, CXCL12, S100P, PBX1, G3BP1, TARP, PRAME,
ACTA1, DHRS2, HSPA2, EFHD1, CCR7, RXRA, LTBP1, GSTM3, NRGN, TMEM45A, GSTA4, KRT17, IL1RN, NELL2, KRT19, PDGFD, MSX1, TNFAIP2, DIO2, TTN, TBX3, PIK3R1, GLUD1, CST7, SELENOP,
LEF1, TNNI2, GCLC, SLPI, PPBP, KRT14, MMP11, PI3, SKP2, PIGB, FBN2, TMEM267, MYBPC1, NUSAP1, APOBEC3A, SPRR3, TRIB2, UAP1, CPA3, AADAC, PEG3, MYBL1, CD36, CLU, MYL1,
KMO, CXCL11, LPAR1, ELOVL5, PRF1, NTRK2, SFRP1, KLRK1, MTA1, GZMA, LMNB1, TNNT1, CRABP2, SRC, NIBAN1, SLC15A2, CCL5, LY6D, PRKCB, VCAN, GBP1, KRT81, GCH1, ITGA4, RAD23B,
MFAP3L, MAGEA12, DEPTOR, LYST, ZNF107, SERPINB3, SERPINB2, DENND5A, NTS, EIF5A, PPP1R3C, CXCL10, AMMECR1, RASGRP2, PLAT, TMEM106B, RASGRP1, ACYP2, CDC42, SLC2A4RG, SELL, FAM234B, S100A12, AKR1B10, CKM,
TYROBP, DSP, SH3BGR, IGFBP4, CDC42SE1, SERPINB4, TFPI, COMMD3, NPTN, TDO2, COL4A6, ANXA1, RRS1, HSDL2, FCER1G, SERPINB8, KYNU, LRIF1, MYBPC2, ENO3, RLIG1, CFD, TNC, CPVL, SERPINI1,
GCA, FCER1A, SLC14A1, PIP4K2A, LGALS13, CSAD, SPRR1B, DKK1, TNNC2, IRF2, ITK, CYB5A, THY1, CST3, KRT10, TMPRSS11E, SPON2, DLK1, SRD5A1, CD302, AKAP7, GZMB, STK26, MTCL1, MNDA,
UPK1A, DUSP5, TACSTD2, ALDH5A1, FOXA1, RFC5, BASP1, LRRC17, RAPSN, KRT7, NKG7, MYOT, KLHL41, GLDC, PDLIM7, DMXL2, IKZF1, RNASE2, RAPGEF4, MYH2, GPR65, JCHAIN, KIF20A, ZNF467, STAT4,
RCAN1, PDGFRA, TNS3, CD2, TGFBR3, ZNF266, ADGRE1, IL2RB, SKIC8, MYL2, PTPRG, NAMPT, TCFL5, ANP32E, RIPOR2, BLVRB, DICER1, GUCY1A1, PTN, CDK14, ABHD6, APOB, PPP1R12A
